BRD-K08805764
Homo sapiens, Harmonizome dataset LINCS L1000 CMAP Chemical Perturbation Consensus Signatures

Set type: small molecule perturbation
Association: gene-small molecule associations by differential expression of gene following small molecule perturbation
Measurement: gene expression by L1000 assay

Increased expression (60):
- TNIP1 (TNFAIP3 interacting protein 1)
- ZDHHC6 (zDHHC palmitoyltransferase 6)
- RRP8 (ribosomal RNA processing 8)
- GJA1 (gap junction protein alpha 1)
- NPAS3 (neuronal PAS domain protein 3)
- SOX17 (SRY-box transcription factor 17)
- BTBD3 (BTB domain containing 3)
- GADD45B (growth arrest and DNA damage inducible beta)
- ASTN1 (astrotactin 1)
- DKK4 (dickkopf Wnt signaling pathway inhibitor 4)
- IK (IK cytokine)
- UBE2E1 (ubiquitin conjugating enzyme E2 E1)
- ULK4 (unc-51 like kinase 4)
- EFHC1 (EF-hand domain containing 1)
- KIT (KIT proto-oncogene, receptor tyrosine kinase)
- ARF3 (ARF GTPase 3)
- ETF1 (eukaryotic translation termination factor 1)
- RAPGEF2 (Rap guanine nucleotide exchange factor 2)
- HEY2 (hes related family bHLH transcription factor with YRPW motif 2)
- LILRA3 (leukocyte immunoglobulin like receptor A3)
- UBA7 (ubiquitin like modifier activating enzyme 7)
- MCUR1 (mitochondrial calcium uniporter regulator 1)
- DIRAS2 (DIRAS family GTPase 2)
- LRRC23 (leucine rich repeat containing 23)
- ZNF106 (zinc finger protein 106)
- XIC (X chromosome inactivation center)
- PIP4K2B (phosphatidylinositol-5-phosphate 4-kinase type 2 beta)
- APOLD1 (apolipoprotein L domain containing 1)
- PRPH2 (peripherin 2)
- PADI4 (peptidyl arginine deiminase 4)
- ACTR5 (actin related protein 5)
- DNAL4 (dynein axonemal light chain 4)
- CAST (calpastatin)
- GAPDH (glyceraldehyde-3-phosphate dehydrogenase)
- SCN1A (sodium voltage-gated channel alpha subunit 1)
- PACRG (parkin coregulated)
- CYP2C9 (cytochrome P450 family 2 subfamily C member 9)
- SMAD3 (SMAD family member 3)
- RASSF2 (Ras association domain family member 2)
- DNAJC2 (DnaJ heat shock protein family (Hsp40) member C2)
- ASIC2 (acid sensing ion channel subunit 2)
- WDR55 (WD repeat domain 55)
- CTNNA2 (catenin alpha 2)
- KCNA2 (potassium voltage-gated channel subfamily A member 2)
- KCNN3 (potassium calcium-activated channel subfamily N member 3)
- LPAR3 (lysophosphatidic acid receptor 3)
- PPM1F (protein phosphatase, Mg2+/Mn2+ dependent 1F)
- SCN5A (sodium voltage-gated channel alpha subunit 5)
- HARS1 (histidyl-tRNA synthetase 1)
- USP48 (ubiquitin specific peptidase 48)
- IFT56 (intraflagellar transport 56)
- CEP43 (centrosomal protein 43)
- CRNN (cornulin)
- DMTN (dematin actin binding protein)
- ADAMTS8 (ADAM metallopeptidase with thrombospondin type 1 motif 8)
- PRKN (parkin RBR E3 ubiquitin protein ligase)
- BTBD1 (BTB domain containing 1)
- MAFF (MAF bZIP transcription factor F)
- HMGXB3 (HMG-box containing 3)
- KIF26B (kinesin family member 26B)

Decreased expression (68):
- PROS1 (protein S)
- DIXDC1 (DIX domain containing 1)
- TSPAN15 (tetraspanin 15)
- SLC29A3 (solute carrier family 29 member 3)
- SIGLEC1 (sialic acid binding Ig like lectin 1)
- TOX3 (TOX high mobility group box family member 3)
- AZI2 (5-azacytidine induced 2)
- FCGR2B (Fc gamma receptor IIb)
- PLCH2 (phospholipase C eta 2)
- COG7 (component of oligomeric golgi complex 7)
- TFAM (transcription factor A, mitochondrial)
- TRPV6 (transient receptor potential cation channel subfamily V member 6)
- CLEC10A (C-type lectin domain containing 10A)
- NAIP (NLR family apoptosis inhibitory protein)
- TASL (TLR adaptor interacting with endolysosomal SLC15A4)
- ZNF44 (zinc finger protein 44)
- CCR2 (C-C motif chemokine receptor 2)
- ATP8B1 (ATPase phospholipid transporting 8B1)
- ADORA3 (adenosine A3 receptor)
- MAP2K7 (mitogen-activated protein kinase kinase 7)
- FCER1A (Fc epsilon receptor Ia)
- DEGS1 (delta 4-desaturase, sphingolipid 1)
- TMX2 (thioredoxin related transmembrane protein 2)
- ADAMTSL4 (ADAMTS like 4)
- UXS1 (UDP-glucuronate decarboxylase 1)
- PTPRN2 (protein tyrosine phosphatase receptor type N2)
- ABCA12 (ATP binding cassette subfamily A member 12)
- CYP1B1 (cytochrome P450 family 1 subfamily B member 1)
- CNTN2 (contactin 2)
- CCL15 (C-C motif chemokine ligand 15)
- CMKLR1 (chemerin chemokine-like receptor 1)
- CD1A (CD1a molecule)
- TM7SF3 (transmembrane 7 superfamily member 3)
- MRPS16 (mitochondrial ribosomal protein S16)
- CDK6 (cyclin dependent kinase 6)
- BPHL (biphenyl hydrolase like)
- TOPORS (TOP1 binding arginine/serine rich protein, E3 ubiquitin ligase)
- MSANTD2 (Myb/SANT DNA binding domain containing 2)
- GOLGA2P5 (GOLGA2 pseudogene 5)
- ENPP1 (ectonucleotide pyrophosphatase/phosphodiesterase 1)
- ST3GAL4 (ST3 beta-galactoside alpha-2,3-sialyltransferase 4)
- CCDC71 (coiled-coil domain containing 71)
- ZNF136 (zinc finger protein 136)
- RET (ret proto-oncogene)
- TAOK1 (TAO kinase 1)
- CD209 (CD209 molecule)
- NUP210 (nucleoporin 210)
- BCL2 (BCL2 apoptosis regulator)
- DOP1B (DOP1 leucine zipper like protein B)
- TREM2 (triggering receptor expressed on myeloid cells 2)
- HMX1 (H6 family homeobox 1)
- ANKH (ANKH inorganic pyrophosphate transport regulator)
- NPIPB3 (nuclear pore complex interacting protein family member B3)
- KLHL27 (kelch like family member 27)
- PRTN3 (proteinase 3)
- TGFBR3 (transforming growth factor beta receptor 3)
- EXO5 (exonuclease 5)
- FLCN (folliculin)
- MINDY1 (MINDY lysine 48 deubiquitinase 1)
- AMIGO2 (adhesion molecule with Ig like domain 2)
- SRPRA (SRP receptor subunit alpha)
- ATP2A3 (ATPase sarcoplasmic/endoplasmic reticulum Ca2+ transporting 3)
- IFNAR2 (interferon alpha and beta receptor subunit 2)
- COL8A2 (collagen type VIII alpha 2 chain)
- NELFA (negative elongation factor complex member A)
- NCF2 (neutrophil cytosolic factor 2)
- LPAR6 (lysophosphatidic acid receptor 6)
- TIMP1 (TIMP metallopeptidase inhibitor 1)
